Carbidopa (monohydrate)_HEC-1-A
Homo sapiens, Harmonizome dataset Tahoe Therapeutics Tahoe 100M Perturbation Atlas

Carbidopa (monohydrate) perturbation in HEC-1-A cell line (Tahoe Therapeutics)

Set type: drug perturbation
Association: gene-drug perturbation associations by differential expression of gene following drug perturbation
Measurement: gene expression by RNA-seq

Increased expression (100):
- ZBTB20 (zinc finger and BTB domain containing 20)
- GBE1 (1,4-alpha-glucan branching enzyme 1)
- DCBLD2 (discoidin, CUB and LCCL domain containing 2)
- PRELID2 (PRELI domain containing 2)
- SVIL (supervillin)
- PATJ (PATJ crumbs cell polarity complex component)
- FNDC3B (fibronectin type III domain containing 3B)
- AGAP1 (ArfGAP with GTPase domain, ankyrin repeat and PH domain 1)
- DLC1 (DLC1 Rho GTPase activating protein)
- PSD3 (pleckstrin and Sec7 domain containing 3)
- HIVEP2 (HIVEP zinc finger 2)
- ANK3 (ankyrin 3)
- SSH2 (slingshot protein phosphatase 2)
- ASPH (aspartate beta-hydroxylase)
- BICD1 (BICD cargo adaptor 1)
- ANKRD36 (ankyrin repeat domain 36)
- SMAD3 (SMAD family member 3)
- MBD5 (methyl-CpG binding domain protein 5)
- ATXN1 (ataxin 1)
- DLG1 (discs large MAGUK scaffold protein 1)
- IMMP2L (inner mitochondrial membrane peptidase subunit 2)
- BRIP1 (BRCA1 interacting DNA helicase 1)
- SCLT1 (sodium channel and clathrin linker 1)
- PHLDB2 (pleckstrin homology like domain family B member 2)
- TGFA (transforming growth factor alpha)
- ITGB8 (integrin subunit beta 8)
- RFC3 (replication factor C subunit 3)
- MACROD2 (mono-ADP ribosylhydrolase 2)
- GSK3B (glycogen synthase kinase 3 beta)
- DSCAML1 (DS cell adhesion molecule like 1)
- EIF4G3 (eukaryotic translation initiation factor 4 gamma 3)
- SUMF1 (sulfatase modifying factor 1)
- NRIP1 (nuclear receptor interacting protein 1)
- DOCK4 (dedicator of cytokinesis 4)
- LRBA (LPS responsive beige-like anchor protein)
- DOCK1 (dedicator of cytokinesis 1)
- NAALADL2 (N-acetylated alpha-linked acidic dipeptidase like 2)
- FAM3C (FAM3 metabolism regulating signaling molecule C)
- ARHGAP29 (Rho GTPase activating protein 29)
- CDK5RAP2 (CDK5 regulatory subunit associated protein 2)
- R3HDM1 (R3H domain containing 1)
- GDA (guanine deaminase)
- TXNRD1 (thioredoxin reductase 1)
- LUC7L3 (LUC7 like 3 pre-mRNA splicing factor)
- TBC1D5 (TBC1 domain family member 5)
- ZNF638 (zinc finger protein 638)
- MYO9A (myosin IXA)
- ZNF609 (zinc finger protein 609)
- HLCS (holocarboxylase synthetase)
- PTPRK (protein tyrosine phosphatase receptor type K)
- HMGA2 (high mobility group AT-hook 2)
- BBS9 (Bardet-Biedl syndrome 9)
- TBC1D8 (TBC1 domain family member 8)
- FNIP1 (folliculin interacting protein 1)
- MAPK8 (mitogen-activated protein kinase 8)
- UGGT2 (UDP-glucose glycoprotein glucosyltransferase 2)
- NF1 (neurofibromin 1)
- SMYD3 (SET and MYND domain containing 3)
- LINGO2 (leucine rich repeat and Ig domain containing 2)
- TAS2R14 (taste 2 receptor member 14)
- TMEM165 (transmembrane protein 165)
- LARP4B (La ribonucleoprotein 4B)
- PCNX4 (pecanex 4)
- PCED1B (PC-esterase domain containing 1B)
- FHIT (fragile histidine triad diadenosine triphosphatase)
- AEBP2 (AE binding protein 2)
- ANKRD17 (ankyrin repeat domain 17)
- RAD51B (RAD51 paralog B)
- NBEAL1 (neurobeachin like 1)
- DIAPH3 (diaphanous related formin 3)
- PLEKHB2 (pleckstrin homology domain containing B2)
- UTRN (utrophin)
- BPTF (bromodomain PHD finger transcription factor)
- BCAR3 (BCAR3 adaptor protein, NSP family member)
- NDUFAF2 (NADH:ubiquinone oxidoreductase complex assembly factor 2)
- ZFHX3 (zinc finger homeobox 3)
- PARD3B (par-3 family cell polarity regulator beta)
- NBEA (neurobeachin)
- KLC1 (kinesin light chain 1)
- USP34 (ubiquitin specific peptidase 34)
- VCL (vinculin)
- DOCK3 (dedicator of cytokinesis 3)
- EGFR (epidermal growth factor receptor)
- EPB41L2 (erythrocyte membrane protein band 4.1 like 2)
- ERC1 (ELKS/RAB6-interacting/CAST family member 1)
- TANC2 (tetratricopeptide repeat, ankyrin repeat and coiled-coil containing 2)
- RBFOX2 (RNA binding fox-1 homolog 2)
- METTL15 (methyltransferase 15, mitochondrial 12S rRNA N4-cytidine)
- N4BP2L2 (NEDD4 binding protein 2 like 2)
- EHBP1 (EH domain binding protein 1)
- UACA (uveal autoantigen with coiled-coil domains and ankyrin repeats)
- MMS22L (MMS22 like, DNA repair protein)
- RBL1 (RB transcriptional corepressor like 1)
- AIG1 (androgen induced 1)
- FER (FER tyrosine kinase)
- PCNX2 (pecanex 2)
- SPIDR (scaffold protein involved in DNA repair)
- TBC1D22A (TBC1 domain family member 22A)
- NUP214 (nucleoporin 214)
- TUT4 (terminal uridylyl transferase 4)

Decreased expression (100):
FTL, GAPDH, POTEF, TMSB10, HSP90AA1, ACTG1, HSP90AB1, HSP90B1, PABPC1, FTH1, ENO1, LDHA, RPL12, TOP2A, RPS6, B2M, RPL23, RPLP0, ZFP36L1, RPS19, HMGA1, ANXA2, TPI1, PTMA, RPL35A,
TPT1, KRT7, MT2A, SQSTM1, PCBP2, IGFBP3, S100A10, RACK1, TPM4, HSPD1, RPLP1, RPS12, EEF2, FHIP1A, ARL6IP1, ERO1A, RPS8, PKM, RPS4X, P4HA1, RPL19, RPL32, PGK1, RPL11, RPS14,
RPL35, LAMB3, NDRG1, S100A9, CTNNB1, ALCAM, RPS11, ITGB1, RPL15, VDAC1, NPM1, WWC1, PPP1R15A, YBX1, UBC, DSPP, CSDE1, NUCKS1, TUBA1B, PDIA3, RPS5, S100A6, LOC112694756, GPRC5A, EEF1G,
DDIT4, EGR1, UBE2E1, RPL31, IRS2, PAX8, HSPA5, SERBP1, CALM1, CALR, VCAN, PSMA7, SLMAP, RPL36, SPTBN1, NUFIP2, AKAP12, EZR, RPL8, EIF1, YWHAZ, CLDN4, ERRFI1, YWHAE, PLAU
